# ZM 336372

Organism: Homo sapiens
Source: Harmonizome dataset DeepCoverMOA Drug Mechanisms of Action
Set type: drug perturbation
Association: gene-small molecule associations by differential expression of gene following small molecule perturbation
Measurement: protein expression by mass spectrometry

High expression (99):
- PEX7 (peroxisomal biogenesis factor 7)
- MYH16 (myosin heavy chain 16)
- PIEZO2 (piezo type mechanosensitive ion channel component 2)
- TMEM41B (transmembrane protein 41B)
- CST6 (cystatin E/M)
- MICOS10 (mitochondrial contact site and cristae organizing system subunit 10)
- ACE (angiotensin I converting enzyme)
- GJB3 (gap junction protein beta 3)
- VSIR (V-set immunoregulatory receptor)
- EGR1 (early growth response 1)
- TTC9 (tetratricopeptide repeat domain 9)
- PRG4 (proteoglycan 4)
- TIMM10B (translocase of inner mitochondrial membrane 10B)
- TTC38 (tetratricopeptide repeat domain 38)
- RNF166 (ring finger protein 166)
- SORL1 (sortilin related receptor 1)
- S100A5 (S100 calcium binding protein A5)
- NR2F2 (nuclear receptor subfamily 2 group F member 2)
- F3 (coagulation factor III, tissue factor)
- CYP24A1 (cytochrome P450 family 24 subfamily A member 1)
- SMAD3 (SMAD family member 3)
- BHLHA15 (basic helix-loop-helix family member a15)
- BAIAP2 (BAR/IMD domain containing adaptor protein 2)
- JUN (Jun proto-oncogene, AP-1 transcription factor subunit)
- SYTL3 (synaptotagmin like 3)
- ALG3 (ALG3 alpha-1,3- mannosyltransferase)
- DNAH2 (dynein axonemal heavy chain 2)
- PPFIBP1 (PPFIB scaffold protein 1)
- JARID2 (jumonji and AT-rich interaction domain containing 2)
- DNAH8 (dynein axonemal heavy chain 8)
- IL27RA (interleukin 27 receptor subunit alpha)
- GSE1 (Gse1 coiled-coil protein)
- PRDM16 (PR/SET domain 16)
- CCDC112 (coiled-coil domain containing 112)
- IRX4 (iroquois homeobox 4)
- PCGF1 (polycomb group ring finger 1)
- DYNLL2 (dynein light chain LC8-type 2)
- ZNF324 (zinc finger protein 324)
- TBC1D2 (TBC1 domain family member 2)
- TAF1D (TATA-box binding protein associated factor, RNA polymerase I subunit D)
- KHK (ketohexokinase)
- JDP2 (Jun dimerization protein 2)
- AGAP1 (ArfGAP with GTPase domain, ankyrin repeat and PH domain 1)
- SLC25A30 (solute carrier family 25 member 30)
- SAMD4A (sterile alpha motif domain containing 4A)
- MLPH (melanophilin)
- PES1 (pescadillo ribosomal biogenesis factor 1)
- DUSP5 (dual specificity phosphatase 5)
- GEM (GTP binding protein overexpressed in skeletal muscle)
- TIMP2 (TIMP metallopeptidase inhibitor 2)
- USP27X (ubiquitin specific peptidase 27 X-linked)
- CHST7 (carbohydrate sulfotransferase 7)
- TNS1 (tensin 1)
- MAP2K5 (mitogen-activated protein kinase kinase 5)
- LRP11 (LDL receptor related protein 11)
- EFNB2 (ephrin B2)
- SEMA7A (semaphorin 7A (JohnMiltonHagen blood group))
- RAB27B (RAB27B, member RAS oncogene family)
- SPATA2L (spermatogenesis associated 2 like)
- ACTL8 (actin like 8)
- ZNF594 (zinc finger protein 594)
- MATR3 (matrin 3)
- ZBTB12 (zinc finger and BTB domain containing 12)
- KLK6 (kallikrein related peptidase 6)
- CD81 (CD81 molecule)
- MSANTD4 (Myb/SANT DNA binding domain containing 4 with coiled-coils)
- GATC (glutamyl-tRNA amidotransferase subunit C)
- SHANK2 (SH3 and multiple ankyrin repeat domains 2)
- ZDHHC23 (zDHHC palmitoyltransferase 23)
- RASGRP2 (RAS guanyl releasing protein 2)
- ZBTB8A (zinc finger and BTB domain containing 8A)
- ZBED2 (zinc finger BED-type containing 2)
- GRB14 (growth factor receptor bound protein 14)
- KDM8 (lysine demethylase 8 (putative))
- RAB3C (RAB3C, member RAS oncogene family)
- C6orf132 (chromosome 6 open reading frame 132)
- NUDT6 (nudix hydrolase 6)
- ZNF91 (zinc finger protein 91)
- POLE4 (DNA polymerase epsilon 4, accessory subunit)
- MRPL57 (mitochondrial ribosomal protein L57)
- SLC39A10 (solute carrier family 39 member 10)
- CARD10 (caspase recruitment domain family member 10)
- PRAG1 (PEAK1 related, kinase-activating pseudokinase 1)
- ANKRD13A (ankyrin repeat domain 13A)
- ALKBH5 (alkB homolog 5, RNA demethylase)
- ARSK (arylsulfatase family member K)
- MB21D2 (Mab-21 domain containing 2)
- FHL2 (four and a half LIM domains 2)
- ZNF532 (zinc finger protein 532)
- SIMC1 (SUMO interacting motifs containing 1)
- RAB3A (RAB3A, member RAS oncogene family)
- MARCHF7 (membrane associated ring-CH-type finger 7)
- MYL6 (myosin light chain 6)
- AGFG2 (ArfGAP with FG repeats 2)
- CD320 (CD320 molecule)
- PRIMPOL (primase and DNA directed polymerase)
- CPA4 (carboxypeptidase A4)
- NFE2L1 (NFE2 like bZIP transcription factor 1)
- MVB12B (multivesicular body subunit 12B)

Low expression (98):
- MED12L (mediator complex subunit 12L)
- COL17A1 (collagen type XVII alpha 1 chain)
- SYT17 (synaptotagmin 17)
- DNAH12 (dynein axonemal heavy chain 12)
- TNFSF9 (TNF superfamily member 9)
- UNC93B1 (unc-93B1 regulator of TLR signaling)
- NAA38 (N-alpha-acetyltransferase 38, NatC auxiliary subunit)
- TTLL4 (tubulin tyrosine ligase like 4)
- FUNDC1 (FUN14 domain containing 1)
- TRIM29 (tripartite motif containing 29)
- C19orf25 (chromosome 19 open reading frame 25)
- INPP5E (inositol polyphosphate-5-phosphatase E)
- CDKN1B (cyclin dependent kinase inhibitor 1B)
- BMP4 (bone morphogenetic protein 4)
- CYP1A1 (cytochrome P450 family 1 subfamily A member 1)
- PRX (periaxin)
- WDR90 (WD repeat domain 90)
- PSMC1 (proteasome 26S subunit, ATPase 1)
- PRF1 (perforin 1)
- TSPAN3 (tetraspanin 3)
- DES (desmin)
- CDKN1A (cyclin dependent kinase inhibitor 1A)
- HBA1 (hemoglobin subunit alpha 1)
- NDFIP1 (Nedd4 family interacting protein 1)
- H2AC21 (H2A clustered histone 21)
- STMN1 (stathmin 1)
- F13A1 (coagulation factor XIII A chain)
- GDF15 (growth differentiation factor 15)
- PPCDC (phosphopantothenoylcysteine decarboxylase)
- CLSTN3 (calsyntenin 3)
- PIP (prolactin induced protein)
- METTL22 (methyltransferase 22, Kin17 lysine)
- SET (SET nuclear proto-oncogene)
- APLP1 (amyloid beta precursor like protein 1)
- ABHD2 (abhydrolase domain containing 2, acylglycerol lipase)
- TIMM9 (translocase of inner mitochondrial membrane 9)
- ATF3 (activating transcription factor 3)
- PHF1 (PHD finger protein 1)
- BAG3 (BAG cochaperone 3)
- CD63 (CD63 molecule)
- CREB3L2 (cAMP responsive element binding protein 3 like 2)
- C18orf32 (chromosome 18 open reading frame 32)
- FBXO44 (F-box protein 44)
- CCDC102A (coiled-coil domain containing 102A)
- SEMA6B (semaphorin 6B)
- KDELR1 (KDEL endoplasmic reticulum protein retention receptor 1)
- UGCG (UDP-glucose ceramide glucosyltransferase)
- PNPLA2 (patatin like domain 2, triacylglycerol lipase)
- PDCD4 (programmed cell death 4)
- RAB28 (RAB28, member RAS oncogene family)
- IFITM3 (interferon induced transmembrane protein 3)
- AREG (amphiregulin)
- HLA-C (major histocompatibility complex, class I, C)
- BCL9 (BCL9 transcription coactivator)
- C12orf60 (chromosome 12 open reading frame 60)
- PNPO (pyridoxamine 5'-phosphate oxidase)
- HMOX1 (heme oxygenase 1)
- FTL (ferritin light chain)
- UBTD2 (ubiquitin domain containing 2)
- BOK (BCL2 family apoptosis regulator BOK)
- LYST (lysosomal trafficking regulator)
- LIMCH1 (LIM and calponin homology domains 1)
- TRIM41 (tripartite motif containing 41)
- CCDC158 (coiled-coil domain containing 158)
- TSC22D4 (TSC22 domain family member 4)
- RALGAPA1 (Ral GTPase activating protein catalytic subunit alpha 1)
- PRDX1 (peroxiredoxin 1)
- METRN (meteorin, glial cell differentiation regulator)
- DTNA (dystrobrevin alpha)
- SERINC1 (serine incorporator 1)
- REV3L (REV3 like, DNA directed polymerase zeta catalytic subunit)
- GPATCH2L (G-patch domain containing 2 like)
- SMARCC2 (SWI/SNF related BAF chromatin remodeling complex subunit C2)
- DERPC (DERPC proline and glycine rich nuclear protein)
- HINFP (histone H4 transcription factor)
- FKBP7 (FKBP prolyl isomerase 7)
- ADCK1 (aarF domain containing kinase 1)
- PSME1 (proteasome activator subunit 1)
- LMO4 (LIM domain only 4)
- TMUB1 (transmembrane and ubiquitin like domain containing 1)
- FAM161A (FAM161 centrosomal protein A)
- SMAP1 (small ArfGAP 1)
- WTAP (WT1 associated protein)
- CHCHD4 (coiled-coil-helix-coiled-coil-helix domain containing 4)
- OBSL1 (obscurin like cytoskeletal adaptor 1)
- TSPYL2 (TSPY like 2)
- DEGS1 (delta 4-desaturase, sphingolipid 1)
- NME2 (NME/NM23 nucleoside diphosphate kinase 2)
- SLC5A3 (solute carrier family 5 member 3)
- NRBF2 (nuclear receptor binding factor 2)
- SLC38A2 (solute carrier family 38 member 2)
- ARG2 (arginase 2)
- INPP5J (inositol polyphosphate-5-phosphatase J)
- XRCC5 (X-ray repair cross complementing 5)
- MTUS2 (microtubule associated scaffold protein 2)
- BLOC1S1 (biogenesis of lysosomal organelles complex 1 subunit 1)
- USP19 (ubiquitin specific peptidase 19)
- BCLAF3 (BCLAF1 and THRAP3 family member 3)

Link: https://pubchem.ncbi.nlm.nih.gov/compound/5730
